CRCGN016_MCF10A.WT.HP_24H:H05
Homo sapiens, Harmonizome dataset Carcinogenome Chemical Perturbation Carcinogenicity Signatures

p-nitroaniline 33.49 um perturbation at 24 h in MCF10A.WT.HP (Carcinogenome)

Set type: small molecule perturbation
Association: gene-small molecule perturbation associations by differential expression of gene following small molecule perturbation
Measurement: gene expression by L1000 assay

Increased expression (13):
SNAP25, STAP2, CDKN1B, ST3GAL5, SYT1, NSG2, ATP1A3, LGMN, STMN2, CFAP298, OLFM1, SCG3, PCSK2

Decreased expression (14):
CHMP4B, CD320, HOXA5, KRT14, GTPBP8, MSN, TLK2, BAG3, DERA, DSG3, CIAPIN1, MTERF3, KRT16, GDF15
